Benzyl-Benzoate
Homo sapiens, Enrichr library LINCS L1000 Chem Pert Consensus Sigs

Set type: genes differentially expressed after treatment with a drug or compound
Resource: https://maayanlab.cloud/sigcom-lincs/#/Download

Up-regulated or higher (244):
EDN3, HACD2, HMGN3, F2R, LTF, ANOS1, CLTB, IL27RA, AQP4, HOXB7, INHBE, RAB25, FBP1, CA3, NNMT, PCNA, PLAUR, CA9, KMO, IL17RB, STEAP3, CA2, CNIH4, MT1F, SMAD1,
F13A1, PLIN2, SPP2, HBB, EGR2, TCIM, YTHDF1, TPD52, THBS2, IKZF1, TFF3, CD52, HLA-DRA, ABCC5, HLA-B, SLC22A1, SCUBE2, TRIB3, TPST2, SLC30A1, RUNX1, RNASET2, HLA-DRB1, ITGAE, CDK17,
RBM6, MARCO, LY6D, RNASE1, RRS1, DIO2, P4HTM, SCGB2A2, CFH, GATA2, LY96, EFEMP1, HOXB2, NVL, GMFG, UCP2, SAMSN1, HOXB5, ENTPD3, CD44, WFS1, HSD17B2, GIMAP4, GRAMD2B, PCDH9,
E2F2, PTPRC, LAPTM4B, CD163, FABP5, KIAA0040, IL16, HSPA2, PSD3, OPN3, MT3, VOPP1, STAG3, CCR1, AQP3, EIF2S3, CDC25B, DAPK1, ARHGDIB, HSPA1A, UPK1B, CCL8, BACE2, IL32, PBXIP1,
TFPI2, CYB5R1, PIP, QKI, S100A8, CTSS, TDO2, ASPN, EYA2, GFOD1, GFAP, HPRT1, HOMER3, FZD10, HOOK2, AMIGO2, RTP4, HSD17B11, KLHL3, CTSK, CP, MAGEA3, BAD, IKBKE, NTS,
EMP3, LYZ, RCAN2, ADO, NSL1, MAN1C1, ITPR3, CD53, TGFB1, HOPX, DLX5, CSRP1, MT1E, TPBG, RPA3, PCSK5, PRAME, PIP4K2C, MYL1, ACSL5, CYTIP, TMEM204, HPGD, HOXC10, ANXA10,
HOXB6, MAGEA12, ITPKB, IRF4, TIMM9, CDKN2C, ECM1, BMI1, ESR1, ATF5, RTN2, ELOC, HS3ST1, DUSP5, HLA-DPB1, ANO1, COMMD3, UQCRH, SCGB2A1, LIMS1, RELB, CHP1, TLE1, DUSP11, FOXG1,
HEY1, BTBD3, COMP, PIR, SERPINB9, CLGN, MAGEA1, PRSS21, MT1X, MAGEA6, CALB1, GAD1, RGS2, EVI2A, DUSP22, CXCL8, COL11A1, ATP6V1A, TXNDC9, PCLAF, SKAP1, GPRC5B, DIPK1A, SLPI, MT1G,
LPAR2, PLEKHM1, NTRK2, SPTAN1, MSX1, CEACAM5, INHBB, ALDH5A1, CD40, SELENOW, PTPRZ1, PFKFB3, NT5E, MYBPC1, FGFR1, ADH5, EXOSC4, SRGN, CXCL14, IFI16, SDC4, PLP2, GPAA1, FABP4, SLC2A10,
RGL2, NRN1, IFI6, APMAP, CD74, MNAT1, POSTN, MECOM, LEF1, PGAM1, ARPP19, CLEC3B, CALML3, MATN2, GPNMB, CA12, RFK, CLEC2B, GPR88

Down-regulated or lower (247):
JMJD1C, COL14A1, CLU, IL7R, RARRES1, HTRA1, IL1B, FLRT3, MCUR1, TSPAN4, OXA1L, DENND2D, IRS2, NACC2, STC1, SLIT2, PDZK1IP1, LCN2, LPIN1, SOCS2, OGN, CAPG, AKR1C1, CDK8, FSD1,
REG1A, PERP, FZD7, ALAS2, ROBO1, PKIG, FMO2, CTSC, STUB1, CDKN1C, RELN, MEIS1, QPRT, BAMBI, TSPAN8, IGFBP2, NKG7, ABCB1, MPST, ETS2, TRIB2, RAB11FIP2, TENM3, ZNF91, ADI1,
APBB2, TRIM13, VEGFC, SH3BP4, CKB, METRN, ABL1, SC5D, OLFM4, RAP2A, TNFAIP3, ARCN1, IMPA2, GULP1, CFB, PPL, SEMA6A, HCK, CEBPD, AKR1C3, ACTC1, FIS1, SOX11, MSLN, SORBS2,
PGGHG, P3H2, GATA6, PACSIN2, CDH17, MMP3, COL1A1, PID1, SOSTDC1, NUP58, PLBD1, TSPO, AKR1C2, TBX3, CTNND1, CETN2, EPHB2, SPTSSA, FLNA, PEG3, RHOBTB1, LYN, GPX2, GALNT3, PROM1,
PTN, NR2F2, ALDH1A1, BAG3, MAL, PPP2R2B, TIMM17B, SPINK1, PRUNE2, ASS1, REG1B, FXYD6, ZNF423, COL9A3, TGM2, CX3CR1, NEBL, ID2, PTPRK, YBX3, MUC2, SRPX, P2RY13, CTNNAL1, COL6A3,
RGS16, ARHGEF10, CDC42EP3, CYB5R3, AOX1, HSPA8, SSBP2, FGFR4, TACC2, KANK1, PDZRN3, RAP1GAP2, HIC2, CITED2, ARHGAP22, FBXO21, NID2, BASP1, IFITM1, IDH2, REG3A, AZGP1, GPX1, UGDH, MNDA,
JPT2, DNM1L, CXCL9, ADGRE5, GSTA4, TNFRSF11B, SSB, CXCL1, ANPEP, PRF1, DDX42, NREP, TST, SNX7, CLIP2, SVIL, SPINK4, CXCL12, WASHC4, RGS5, MME, ID4, NR2F1, ALDH2, JUP,
SNCA, TBC1D4, ADGRL2, BDKRB1, SEC13, IFRD2, COL6A1, CPPED1, MAGED1, ZBTB35, YWHAH, PLXNB2, IGSF1, FCN1, BTK, AKR1A1, PAK1, C7, MCOLN1, CREB3L2, VCAM1, ITGA8, AUTS2, GSTP1, HEBP2,
GPC3, IGFBP6, CDC42, CYB5A, MICALL1, RIPOR2, PRKCA, SLC19A2, CDH1, OAT, DHRS2, DNAJB6, KLHL21, LDOC1, CST7, PCCA, SELENBP1, TMEM131L, TM4SF1, PHLDA2, APOA2, DSP, CXCL13, ACE2, PAPSS2,
TRIM29, FKBP11, MSRB2, LAMC1, LRP2, SLC25A37, DLK1, ADIRF, FGFR3, AXIN1, CCDC81, NME4, DSG2, FARP1, SOX9, ERBB4, BMP2, KRT19, NPDC1, TARP, CES1, LAT2
